# CPC017 MCF7 6H-ioxaglic acid-10.0

Organism: Homo sapiens
Source: Enrichr library LINCS L1000 Chem Pert
Set type: genes differentially expressed after treatment with a drug or compound
Resource: https://clue.io/

Up-regulated or higher (17):
ITCH, AGL, IGFBP6, ITGB1BP1, BAZ2A, EPHA3, GOLGA2, CD63, ALPG, ADAP1, ARHGAP28, CDC14B, ESR1, NPRL3, STAMBP, ANK1, CYLD

Down-regulated or lower (19):
ITGA2B, PTPRO, CPNE6, ILK, FBXO5, ZMIZ1, ABHD5, ACTL7A, HUNK, KNL1, TEX10, DPF2, BBLN, PLSCR1, DRAM1, ATAD2, ARHGAP35, GP2, REX1BD
